# CB-73-HZ47_0.01uM

Organism: Homo sapiens
Source: Harmonizome dataset NIBR DRUG-seq U2OS MoA Box Gene Expression Profiles
Set type: drug perturbation
Association: gene-drug perturbation associations by differential expression of gene following drug perturbation
Measurement: gene expression by RNA-seq

Dose=0.01uM, Morpholine-4-carboxylic acid {1-[(benzyloxymethyl-cyano-methyl)-carbamoyl]-3,3-dimethyl-butyl}-amide, Cathepsin S Inhibitors targeting CTSS (Novartis, 11058796)

Increased expression (13):
RPS28, CALHM4, C19orf33, RSL1D1, TRAPPC2L, GNAS, AK5, ELOB, RPS9, SRP14, RPL11, MBD3L3, UQCR10

Decreased expression (8):
TLN2, MAPK14, PIAS3, PTDSS1, COL5A1, GOLGA2, P4HB, RING1

Link: https://pubchem.ncbi.nlm.nih.gov/compound/11058796
